Organism: Homo sapiens
Source: Enrichr library LINCS L1000 Chem Pert
Set type: genes differentially expressed after treatment with a drug or compound
Resource: https://clue.io/

Up-regulated or higher (84):
SASH3, APOE, BHMT2, SEC22B, ZNRF4, ZSCAN16, ITGB4, ZPBP, TMT1A, ZRSR2, ERBB3, MAPKBP1, ETV5, ADRA1A, ZNF821, PLEKHH3, BLOC1S1, EHD2, LARS2, CASKIN2, PRSS1, MAP2K7, BNIP3L, TM4SF1, ZNF93,
SGCB, POLR1HASP, ZP2, EPS15, RREB1, ATP6V0C, BIRC3, RBPJ, FOXG1, FOXJ3, ZZZ3, CLDN5, CEBPE, ATP5PO, ART3, ZNF84, NOAZFP, IL16, ZYX, LGI1, DNAH3, LAMB4, ZZEF1, CREBBP, DISC1,
APRT, UBR7, NOP14-AS1, ZNF839, ADRB2, CNOT3, LALBA, CYCS, SEC23A, ADSS2, RXRB, CLNS1A, GREM2, MCM2, ADK, ASB4, ZSCAN12, BAG3, ELOB, B9D2, CEND1, BCKDHB, HMGN2, HESX1, OPRM1,
ICOS, CTTN, TACC2, ZNHIT1, CREBZF, CISH, NUFIP1, CNOT8, BCL7A

Down-regulated or lower (103):
- SYK (spleen associated tyrosine kinase)
- IL6ST (interleukin 6 cytokine family signal transducer)
- SLC38A7 (solute carrier family 38 member 7)
- DDB1 (damage specific DNA binding protein 1)
- KCND3 (potassium voltage-gated channel subfamily D member 3)
- CHML (CHM like Rab escort protein)
- HLA-DRA (major histocompatibility complex, class II, DR alpha)
- CDC14B (cell division cycle 14B)
- SPINK2 (serine peptidase inhibitor Kazal type 2)
- C5 (complement C5)
- ALMS1 (ALMS1 centrosome and basal body associated protein)
- HHLA1 (HHLA1 neighbor of OC90)
- PNOC (prepronociceptin)
- HIF3A (hypoxia inducible factor 3 subunit alpha)
- MAP4K5 (mitogen-activated protein kinase kinase kinase kinase 5)
- BTF3P11 (basic transcription factor 3 pseudogene 11)
- DUSP26 (dual specificity phosphatase 26)
- ZSCAN5A (zinc finger and SCAN domain containing 5A)
- IGSF3 (immunoglobulin superfamily member 3)
- APOL1 (apolipoprotein L1)
- GRN (granulin precursor)
- CIZ1 (CDKN1A interacting zinc finger protein 1)
- ZSWIM1 (zinc finger SWIM-type containing 1)
- CALCRL (calcitonin receptor like receptor)
- ITGA8 (integrin subunit alpha 8)
- CDHR1 (cadherin related family member 1)
- CAPN10 (calpain 10)
- PLPBP (pyridoxal phosphate binding protein)
- ASS1 (argininosuccinate synthase 1)
- MROH9 (maestro heat like repeat family member 9)
- KHSRP (KH-type splicing regulatory protein)
- AMPH (amphiphysin)
- FGA (fibrinogen alpha chain)
- PRNP (prion protein (Kanno blood group))
- TMEM230 (transmembrane protein 230)
- PLXDC1 (plexin domain containing 1)
- ITCH (itchy E3 ubiquitin protein ligase)
- ALDH9A1 (aldehyde dehydrogenase 9 family member A1)
- FBXL6 (F-box and leucine rich repeat protein 6)
- ZSCAN18 (zinc finger and SCAN domain containing 18)
- TDRD1 (tudor domain containing 1)
- PRDX6 (peroxiredoxin 6)
- SRC (SRC proto-oncogene, non-receptor tyrosine kinase)
- HDHD5 (haloacid dehalogenase like hydrolase domain containing 5)
- ELOVL5 (ELOVL fatty acid elongase 5)
- COL8A1 (collagen type VIII alpha 1 chain)
- DCAF6 (DDB1 and CUL4 associated factor 6)
- ARHGEF3 (Rho guanine nucleotide exchange factor 3)
- ZSCAN2 (zinc finger and SCAN domain containing 2)
- ZXDC (ZXD family zinc finger C)
- HDGFL3 (HDGF like 3)
- APOF (apolipoprotein F)
- ARHGEF6 (Rac/Cdc42 guanine nucleotide exchange factor 6)
- IRS4 (insulin receptor substrate 4)
- NPR2 (natriuretic peptide receptor 2)
- CLTA (clathrin light chain A)
- SMYD3 (SET and MYND domain containing 3)
- MTDH (metadherin)
- IL2RB (interleukin 2 receptor subunit beta)
- APMAP (adipocyte plasma membrane associated protein)
- SYT1 (synaptotagmin 1)
- ITGB2 (integrin subunit beta 2)
- PLSCR2 (phospholipid scramblase 2)
- COL1A2 (collagen type I alpha 2 chain)
- ZWINT (ZW10 interacting kinetochore protein)
- DAG1 (dystroglycan 1)
- CCNC (cyclin C)
- ATP2C1 (ATPase secretory pathway Ca2+ transporting 1)
- BBS9 (Bardet-Biedl syndrome 9)
- CLCNKB (chloride voltage-gated channel Kb)
- CHCHD7 (coiled-coil-helix-coiled-coil-helix domain containing 7)
- IFNA14 (interferon alpha 14)
- ALDOA (aldolase, fructose-bisphosphate A)
- DHRS2 (dehydrogenase/reductase 2)
- DPYSL3 (dihydropyrimidinase like 3)
- ENSA (endosulfine alpha)
- HHEX (hematopoietically expressed homeobox)
- WASHC3 (WASH complex subunit 3)
- ABCD3 (ATP binding cassette subfamily D member 3)
- HAUS5 (HAUS augmin like complex subunit 5)
- CLOCK (clock circadian regulator)
- DECR2 (2,4-dienoyl-CoA reductase 2)
- SLC38A6 (solute carrier family 38 member 6)
- PPP1R9A (protein phosphatase 1 regulatory subunit 9A)
- GRM8 (glutamate metabotropic receptor 8)
- CFHR4 (complement factor H related 4)
- DNAJB4 (DnaJ heat shock protein family (Hsp40) member B4)
- ZWILCH (zwilch kinetochore protein)
- KCNA3 (potassium voltage-gated channel subfamily A member 3)
- CWC25 (CWC25 spliceosome associated protein)
- CLEC1B (C-type lectin domain family 1 member B)
- PLCE1 (phospholipase C epsilon 1)
- ITGA4 (integrin subunit alpha 4)
- GJB3 (gap junction protein beta 3)
- DSN1 (DSN1 component of MIS12 kinetochore complex)
- GUSBP11 (GUSB pseudogene 11)
- NQO2 (N-ribosyldihydronicotinamide:quinone dehydrogenase 2)
- DIO1 (iodothyronine deiodinase 1)
- ZXDB (zinc finger X-linked duplicated B)
- LGALS8 (galectin 8)
- CCR9 (C-C motif chemokine receptor 9)
- FASTKD1 (FASTK mitochondrial RNA regulator 1)
- PSMC6 (proteasome 26S subunit, ATPase 6)

Gene set: CPC006 SNGM 6H-nsc 23766-160.0
